# A549 ZM 447439 10NM 72H

Organism: Homo sapiens
Source: Enrichr library Sciplex Drug Perturbation Signatures 2025
Set type: genes differentially expressed after treatment with a drug or compound
Resource: https://jaspar.elixir.no/

Up-regulated or higher (500):
AARS1, ABCC3, ABCC4, ABCG2, ABHD18, ABLIM1, ADCY9, AFF1, AFF4, AGFG1, AK1, AK3, AKR1B1, AKR1C1, AKT3, ALDH1A1, ALS2, ANK3, ANKH, ANKIB1, ANKRD11, ANKRD30A, ANKS1A, ANKS1B, AP2A2,
APP, ARF4, ARFGEF2, ARHGAP18, ARID2, ARIH1, ARL15, ARL5B, ARPP19, ARRB1, ATOSA, ATP1B1, ATXN1, ATXN7, AUH, AVPI1, BAZ2B, BCAR3, BCAS1, BCAS3, BCL11B, BCL2L1, BICDL1, BIRC6, BLTP3A,
BMPR1A, BMPR1B, BNIP2, BRD10, BTF3L4, CACNA1D, CACNA2D1, CADM2, CALD1, CAMKMT, CARS1, CCDC57, CCPG1, CD55, CDC42BPA, CDC42BPB, CDC42EP4, CDK19, CDR2, CEACAM1, CELF1, CFH, CHD4, CHGB, CHURC1,
CIRSR, CLIC4, CLIP1, CLIP2, CLTA, CLU, CNKSR3, CNNM2, CNNM4, CNTN1, CNTNAP3, CNTNAP3B, COL4A3, COL4A4, COPG2, CP, CREBRF, CRLF3, CST1, CSTPP1, CTSD, CUX1, CYP24A1, DEK, DHRS3,
DLG1, DNAAF9, DNAJB14, DNM1L, DOCK4, DRAM1, DST, DTNB, DUSP5, DYM, ECE1, EDEM2, EGFR, EGLN1, EGR1, EHBP1, EIF2A, EIF3M, EIF4G3, ELF2, ELF3, ELOF1, ENOSF1, ENOX2, EP400,
EPB41L4A, EPHX1, EPRS1, ERMP1, ERN1, ETF1, ETNK1, ETV3, EVA1C, EYA4, FAM107B, FAM117B, FAM120B, FAM13B, FBXL20, FBXO17, FBXO42, FBXW8, FCGBP, FGB, FGD6, FHIT, FILIP1, FNBP1L, FOSB,
FOXN2, FOXN3, FRMD3, FRYL, FYCO1, GABARAPL1, GARRE1, GART, GCNT3, GDE1, GEN1, GLS2, GNAI3, GNPTAB, GOLGA1, GOLM1, GOLPH3L, GOSR1, GPATCH8, GPBP1L1, GPCPD1, GPRC5A, GPRIN3, GPX2, GRAMD1A,
GRAMD1B, GTF2H1, GTPBP4, HABP4, HDAC8, HEATR5A, HEATR5B, HECTD1, HERC4, HIF1A, HIP1, HMGCS1, HSPA9, IARS1, IDE, IDH1, IFT74, IGSF1, IL6ST, ING5, INTS7, IP6K2, IQSEC2, IRS2, ITFG1,
ITGAV, ITPKC, ITSN2, JUP, KANK1, KATNIP, KCNT2, KDELR2, KDM3B, KEAP1, KHDRBS1, KIDINS220, KLHL20, KLHL24, KMT2E, LARP4, LHFPL2, LINGO2, LIPH, LLGL2, LMAN2, LMCD1, LMNA, LONP2, LPGAT1,
LPP, LRBA, LRMDA, LRP10, LRPPRC, LRRC23, LRRFIP1, LSG1, LTBP1, LTBR, M6PR, MACF1, MACROD2, MAD1L1, MAGI2, MAN2C1, MAP3K5, MAPK8, MBTPS2, MDM2, MGLL, MICU3, MKLN1, MLPH, MON2,
MPP3, MTHFD1L, MVP, MXD4, MYO18A, MYO1D, MYO5A, MYO5C, MYO9A, MYOF, N4BP2L2, NAA25, NAPEPLD, NBEA, NBEAL1, NCOA6, NECTIN2, NEDD4, NEDD9, NF1, NFAT5, NFE2L2, NOSTRIN, NOVA1, NPEPPS,
NQO1, NR1D2, NR3C1, NR4A1, NR5A2, NRG1, NSMCE2, NUAK1, NUMB, OGDH, OPHN1, ORAI2, OSBPL9, OTUD5, OXSR1, PACS1, PAQR5, PARD3B, PATJ, PCDH9, PCDHB16, PCMTD1, PCSK5, PCSK6, PDE8A,
PDIA5, PDS5B, PDZD8, PER2, PERP, PHF21A, PHLPP1, PKN1, PKN2, PLA2R1, PLAAT3, PLCD3, PLCXD3, PLEKHH2, PLOD2, PLPP1, PLS3, PMEPA1, POC1B, POF1B, POLG2, POLR3A, PON2, PPP1R21, PPP4R3A,
PPP6R2, PRKCSH, PRKD1, PRKD2, PRKRA, PROCR, PRPF3, PRR12, PRRC2C, PSEN1, PSME4, PTGR1, PTGS2, PTPN12, PTPN9, PTPRK, PTPRM, QPCTL, RAB11FIP1, RAB1A, RAB2A, RAB7A, RABGAP1, RAD9A, RALGAPA1,
RAPH1, RARRES1, RASAL2, RBFOX3, RBM12B, RBM26, RBM39, RBMS2, RBPMS, RCL1, RDH10, RERG, RESF1, RFX7, RGS17, RICTOR, RILPL1, RNF115, RNF145, RNF213, RPAIN, RPL14, RPL31, RPL34, RSRC1,
SAV1, SCN9A, SEC14L4, SEC31A, SEMA3C, SENP6, SERINC5, SERPINB6, SERPINE1, SETBP1, SH3KBP1, SHLD1, SKIL, SLA2, SLC20A1, SLC22A23, SLC25A16, SLC35B4, SLC35D2, SLC35E3, SLC38A2, SLC39A9, SLC44A1, SLC4A7, SLC5A11,
SLC7A11, SLC7A5, SMIM14, SMOX, SNTB1, SNTB2, SNX25, SNX4, SOX4, SPAG1, SPG11, SPINT2, SPPL2A, SQSTM1, SREBF1, SREBF2, SRSF11, SRSF4, STAT3, STIM1, STK39, STRN3, STX16, STXBP5, SUPT6H,
SYAP1, SYNJ2, SYNRG, SYT1, TACC1, TANK, TBC1D8, TBCK, TFF1, TFPI, THSD7A, TIPARP, TLN1, TM4SF20, TM9SF3, TMBIM6, TMC7, TMCC1, TMEM127, TMEM135, TMEM143, TMEM41B, TNFRSF10B, TNFRSF21, TNFSF15,
TOM1L2, TPD52L1, TPM4, TRA2A, TXNDC12, TXNRD1, UACA, UBE4B, UBR2, UBR4, UBXN4, UBXN7, UEVLD, UGDH, ULK1, UPF2, USP25, USP36, USP53, USP54, VASP, VIRMA, VMP1, VPS8, VWA8,
WAC, WAPL, WDFY2, WDR35, WWC3, WWOX, XPOT, YARS1, YIPF4, YPEL5, YWHAZ, ZBTB20, ZCCHC7, ZCCHC8, ZER1, ZFAND3, ZFAND5, ZFP36L1, ZFYVE27, ZKSCAN1, ZNF280D, ZNF337, ZNF33B, ZSWIM5, ZSWIM7

Down-regulated or lower (499):
EIF4G1, CMTM8, RAB10, BPTF, MCM4, LDHB, PPP2R2A, ABHD12, DCAF7, KIF18B, RPS5, PTMS, SON, CSNK1A1, YWHAE, KRT81, FANCI, GNPDA1, ACTN1, KDELR1, MYO1B, EIF5AL1, PIGU, PTOV1, TSPAN14,
CCDC88A, WWTR1, ASXL1, IPO7, IQGAP1, RPL37, WDHD1, NRCAM, UBAP2, MRTFA, DENND5B, SMURF2, PLEC, LSM14A, CMIP, ADNP, PARPBP, RPL8, VPS72, RPS11, MCM10, PRSS23, SBNO1, TKT, TMPO,
ENO1, PTPN4, ANXA2, RBBP8, LAMC1, NPM1, P4HB, FNDC3A, MAML2, DYRK1A, NCOA2, MTUS1, HSP90AB1, SIPA1L3, ROCK2, KYNU, FAT1, RHOBTB1, PTPRA, NUP107, PFN1, NTRK3, CCT6A, FKBP5, SFPQ,
ZFR, GRIN2D, AGO2, LIN52, FOXM1, SLIT3, AGAP1, SEPTIN6, MED13L, PDE4D, CEACAM6, LIMD1, CPLX2, LRIF1, INPP4B, SLC39A10, CEP128, ABCC2, PLD3, SPATS2L, RPS8, S100A10, CAPNS1, MPG, PLEKHA6,
ANAPC11, GNB1, WWC1, POLR2E, PTEN, JARID2, CRY1, BUB1B, FAM20B, FRAS1, HNRNPR, METAP2, ARID1B, TRIM28, IGF1R, SEPTIN9, TRPM7, TOMM40, GPC6, PRKCA, ZBTB38, SLC39A11, MKI67, POLR1A, KANSL1,
SET, KRT8, SMC4, MYO1E, E2F3, PARP4, TTLL10, ZNF618, KRT18, SLC41A2, FBXW11, CD44, STIL, GDNF, S100A6, UCHL1, ATRN, RTTN, STX8, HSP90AA1, GALNT10, PPP3CA, RPS17, CDKAL1, SRRM1,
PHGDH, AKAP13, TMC5, CAPRIN1, LARGE1, MPRIP, CLTC, GPAT3, PSMC4, BICC1, MCU, BRCA1, CTBP2, UBE2I, VAV3, PDE10A, UBE2E3, XPO7, SYNGR2, RPL29, ERI3, VPS13B, CCNI, FBXL7, PDK4,
COX6A1, CCDC91, TRIM25, MACROH2A1, DNM2, KIFC3, TJP1, ARHGAP11A, KPNA6, FARSB, CEACAM19, SRPK2, RSU1, LDLR, DSCAML1, TPR, UBE2Z, AP2S1, TTC7A, HECW1, ACLY, PHACTR4, KMT2C, OLA1, KIF21A,
PTCD3, AGR2, SVIL, GABRB3, MGST1, HOMER2, RNF43, KPNB1, ZMYM4, LIMCH1, PUM2, TUBGCP3, PARN, CDC27, SHANK2, AP2B1, RPRD1A, PHLPP2, CKAP5, CBX5, KTN1, NOL10, GMDS, HNRNPU, XPO1,
CTNNA1, EZH2, ERBB3, ARID3A, HSPA8, THADA, EXOSC5, CCAR1, NUCKS1, FAF1, GPS2, SUMF2, RPL12, PPP1R12A, EEF2K, UBE2H, KAT6A, RBL1, ZNRF3, MSI2, ZFP36L2, ZRANB3, IGF2BP3, CPPED1, ABCC1,
SPATS2, PKM, PSMD1, SHQ1, SUCLG2, NCOR1, FBXW7, POLA1, FANCD2, ASH1L, MYCBP2, SEPTIN7, NEIL3, GGNBP2, IMMP2L, CSNK2A2, UQCRH, WDR43, SPTAN1, NSUN6, RPS14, ANP32A, SF3B2, ASAP1, CANX,
NAP1L1, RCOR1, EML4, DHX9, TUBA1B, CALU, ADNP2, PARD3, ACTN4, TPX2, NCAPD2, SLC12A2, CCT5, ARHGAP35, VRK2, PRKDC, MYO19, SRGAP1, SPTBN1, RBM10, SMIM44, WNK1, GSTP1, KIF14, PABPC1,
HMMR, TIMELESS, PACSIN2, TGFBR2, DUSP16, MESD, FTH1, PTPRF, CA12, CNTRL, B4GALT5, UBE2D2, PBX3, TMSB10, PDE3A, KNL1, DPY19L1, KMT2A, PDE4B, ARHGAP26, PA2G4, PPIB, ASPM, USP3, BAZ1B,
FOXA2, GBE1, KRT7, AKR1C3, RPL19, LRP8, GGT1, UCK2, ATRX, TMEM123, CENPF, TUBB, TOP2A, MRPS5, ANTXR1, TPI1, MAP1B, DHDDS, MTFMT, SCFD2, AVEN, TOMM70, HIPK2, LIMS1, G2E3,
NOP58, COPA, NCOA3, IGFBP3, ZSWIM6, PCYOX1, ASXL2, XRCC5, CTNNBL1, NSD2, SMCHD1, PDLIM5, MGST3, BASP1, CRTC3, KDM4B, MUC5AC, POTEF, TOP1, ACSL3, ATP5F1B, GMPS, RNGTT, MAML3, YEATS2,
FTL, RAB33B, BRIP1, CST3, DIS3L2, KIF11, RPS2, TMOD3, YWHAQ, ALDH3A1, CENPK, CYFIP1, DCDC2, AKR1C2, TTC17, ARL4C, RTN4, MORC4, ATP2A2, CSGALNACT1, VCL, PITPNB, GALNT14, FLNB, RBM47,
VCAN, RSPO3, MPHOSPH9, AKIRIN1, JPT1, FN1, HSP90B1, CDK6, TSC22D1, PDE7A, SURF4, MAP4K3, R3HDM1, AHNAK, RPL37A, TSC2, CNTLN, NIPBL, H4C3, TBC1D14, TBC1D22A, VDAC2, GAPDH, MYO10, MPHOSPH10,
COL5A2, ECPAS, HSPA4, UBR5, RPL32, VEZT, RDX, ACACA, CEMIP2, UBE3C, RPLP2, ATAD2, SLF1, CRIM1, RPN2, RPLP1, PROC, ABTB3, COP1, FADS2, CLN6, NEDD4L, ANAPC5, IKBIP, NEO1,
COA1, PRAG1, PPP2R5C, SRPK1, MAP7, RACK1, AKAP10, LRP1B, TM4SF4, TBCA, PRR11, RPSA, ALG8, MAP2K4, MED13, RPS19, PCM1, MEGF9, RPL4, UBL4A, TRAM1, CPT1A, HSPBP1, BSG, PCBP2,
PDPR, TAOK1, FLNA, COMMD1, SP3, MCM8, QRSL1, ULK4, RFWD3, ZNF367, CHORDC1, SEMA4B, DNAJC1, CALM1, KCNQ5, CHRNA5, PDIA6, FRS2, SLC2A1, CCDC47, DCBLD2, IPO9, CLDN2, SRSF7
